# Celecoxib_SNU-1

Organism: Homo sapiens
Source: Harmonizome dataset Tahoe Therapeutics Tahoe 100M Perturbation Atlas
Set type: drug perturbation
Association: gene-drug perturbation associations by differential expression of gene following drug perturbation
Measurement: gene expression by RNA-seq

Celecoxib perturbation in SNU-1 cell line (Tahoe Therapeutics)

Increased expression (100):
- PTMA (prothymosin alpha)
- EZR (ezrin)
- GAPDH (glyceraldehyde-3-phosphate dehydrogenase)
- ADAM10 (ADAM metallopeptidase domain 10)
- PDE4D (phosphodiesterase 4D)
- MINDY2 (MINDY lysine 48 deubiquitinase 2)
- TXNRD1 (thioredoxin reductase 1)
- PKM (pyruvate kinase M1/2)
- CITED2 (Cbp/p300 interacting transactivator with ED-rich tail 2)
- TJP1 (tight junction protein 1)
- NFAT5 (nuclear factor of activated T cells 5)
- ANXA1 (annexin A1)
- HSP90AB1 (heat shock protein 90 alpha family class B member 1)
- PABPC1 (poly(A) binding protein cytoplasmic 1)
- ERO1A (endoplasmic reticulum oxidoreductase 1 alpha)
- TMSB4X (thymosin beta 4 X-linked)
- TXNIP (thioredoxin interacting protein)
- RTN4 (reticulon 4)
- HDAC9 (histone deacetylase 9)
- EEF1A1 (eukaryotic translation elongation factor 1 alpha 1)
- ITGB1 (integrin subunit beta 1)
- EEF2 (eukaryotic translation elongation factor 2)
- RHOA (ras homolog family member A)
- LDHA (lactate dehydrogenase A)
- SPATS2L (spermatogenesis associated serine rich 2 like)
- BMP2K (BMP2 inducible kinase)
- CD55 (CD55 molecule (Cromer blood group))
- GOLGA4 (golgin A4)
- DUSP4 (dual specificity phosphatase 4)
- EML4 (EMAP like 4)
- AHNAK (AHNAK nucleoprotein)
- SERPINB1 (serpin family B member 1)
- PLK2 (polo like kinase 2)
- SQSTM1 (sequestosome 1)
- ZNF292 (zinc finger protein 292)
- PPP3CA (protein phosphatase 3 catalytic subunit alpha)
- ZEB1 (zinc finger E-box binding homeobox 1)
- NPM1 (nucleophosmin 1)
- SOX6 (SRY-box transcription factor 6)
- POTEF (POTE ankyrin domain family member F)
- EIF1 (eukaryotic translation initiation factor 1)
- VCL (vinculin)
- BNIP3 (BCL2 interacting protein 3)
- RPL3 (ribosomal protein L3)
- HSP90AA1 (heat shock protein 90 alpha family class A member 1)
- LOXL3 (lysyl oxidase like 3)
- PICALM (phosphatidylinositol binding clathrin assembly protein)
- FLNB (filamin B)
- KPNB1 (karyopherin subunit beta 1)
- ENO2 (enolase 2)
- SET (SET nuclear proto-oncogene)
- S100A6 (S100 calcium binding protein A6)
- SCD (stearoyl-CoA desaturase)
- PTPN14 (protein tyrosine phosphatase non-receptor type 14)
- EIF4G2 (eukaryotic translation initiation factor 4 gamma 2)
- PGK1 (phosphoglycerate kinase 1)
- KIF5B (kinesin family member 5B)
- FAM91A1 (family with sequence similarity 91 member A1)
- RNF145 (ring finger protein 145)
- UBC (ubiquitin C)
- ECT2 (epithelial cell transforming 2)
- PPP1R15A (protein phosphatase 1 regulatory subunit 15A)
- RPS2 (ribosomal protein S2)
- ZFAND3 (zinc finger AN1-type containing 3)
- NCEH1 (neutral cholesterol ester hydrolase 1)
- ENO1 (enolase 1)
- HSP90B1 (heat shock protein 90 beta family member 1)
- TGFBR3 (transforming growth factor beta receptor 3)
- CALM2 (calmodulin 2)
- ERC2 (ELKS/RAB6-interacting/CAST family member 2)
- SRRM2 (serine/arginine repetitive matrix 2)
- EIF2AK2 (eukaryotic translation initiation factor 2 alpha kinase 2)
- NUP153 (nucleoporin 153)
- B2M (beta-2-microglobulin)
- ARID4B (AT-rich interaction domain 4B)
- DSTN (destrin, actin depolymerizing factor)
- TPD52 (tumor protein D52)
- DYRK1A (dual specificity tyrosine phosphorylation regulated kinase 1A)
- ZFR (zinc finger RNA binding protein)
- DUSP6 (dual specificity phosphatase 6)
- TAX1BP1 (Tax1 binding protein 1)
- RBMS2 (RNA binding motif single stranded interacting protein 2)
- NCKAP1 (NCK associated protein 1)
- UBA6 (ubiquitin like modifier activating enzyme 6)
- RB1CC1 (RB1 inducible coiled-coil 1)
- ROCK1 (Rho associated coiled-coil containing protein kinase 1)
- TRIM24 (tripartite motif containing 24)
- CTNNA1 (catenin alpha 1)
- JMJD1C (jumonji domain containing 1C)
- TFG (trafficking from ER to golgi regulator)
- MXI1 (MAX interactor 1, dimerization protein)
- LOC112694756 (uncharaterized LOC112694756)
- RPL4 (ribosomal protein L4)
- MATR3 (matrin 3)
- NF1 (neurofibromin 1)
- HSPH1 (heat shock protein family H (Hsp110) member 1)
- RPL7 (ribosomal protein L7)
- HSPD1 (heat shock protein family D (Hsp60) member 1)
- ZNF608 (zinc finger protein 608)
- RAD23B (RAD23 nucleotide excision repair protein B)

Decreased expression (100):
CPED1 RBMS3 B3GALT1 SLC1A3 INPP4B PDE4B TPT1 HSPA5 IMMP2L TTC28 CAMKMT MTHFD1L BMP10 CACNB4 RFC3 AGAP1 FHIT VIM CENPE PDE10A INTS6 NFIA ASCC3 PRELID2 AEBP2
CAMTA1 GBE1 TAS2R14 MSI2 FUS NAV2 SEMA3A ENOX1 RRBP1 APLF CRIM1 MDM2 SMYD3 PRUNE2 PEAK1 SLC5A3 RBM6 RPL37A RPS27A KLF3 TMSB10 PATJ HERC4 HLA-B PSPC1
TBC1D22A PTPRN2 RPL31 GCNT1 FOXP1 LINC02798 XXYLT1 RAD51B SUPT3H CCDC138 BPTF NEBL KRR1 DIAPH3 FN1 MRPS6 HNRNPH1 SDK1 C6orf62 RPL9 SCLT1 TNFRSF11B CFAP44 ASPH EXT1
BCL2 HNRNPA2B1 TTC3 SMURF2 SLC33A1 EHBP1 RAD18 PRKAG2 GLI3 RPS10 GNAS LARP1B MSH4 FKBP10 CREBBP CAMK1D SRP19 HM13 RYR2 KIAA1328 NPAS2 KIAA1958 CNNM2 FTL GMDS
